# MYSM1

Organism: Homo sapiens
Source: CM4AI KOLF21J CRISPRi Gene Perturbation Atlas, Harmonizome

Up-regulated genes (306):
ABCC12, ABCC9, ABCG8, ABHD16B, ACOT12, ACP7, ACSBG2, ADAM7, ADH1A, AFF3, AFTPH, AGT, AHCYL2, AIPL1, ANGPTL3, ANKRD31, ANKRD34A, APLP2, APOBEC1, ARHGAP20, ART4, ASB14, ASIC3, ASMT, ATP13A4,
ATP4A, ATP5MGL, AZIN2, B3GNT3, BARX1, BBS9, BGN, BHLHE40, BIRC2, BTBD16, BTNL9, C10orf67, C11orf91, C19orf67, C2, CA1, CABP4, CACNA1I, CARD18, CCDC27, CCNI, CD38, CD52, CELA3A, CELA3B,
CERKL, CFAP52, CHRM4, CHRND, CLEC19A, CLIC3, CLNK, CLYBL, CNGB3, CNTF, COL12A1, CORO6, CPSF4L, CRHR1, CSH2, CSNK2A3, CYP2C18, CYTH1, DAO, DIPK1A, DIRAS2, DMRT1, DNAI1, DNAJB13, DNAJC18,
DPAGT1, DPY19L2, DRC5, DUSP29, EBF4, EBI3, ECT2L, EFEMP2, EGR2, ENTPD3, EOLA1, ERICH6B, EVPL, EVPLL, EXO5, EXOC3L4, F2, FADS6, FAM133A, FAM186A, FAM241B, FER, FETUB, FOSB, FOXB2,
FRK, FUT3, GAB3, GABRD, GABRR1, GALNTL6, GAS2L2, GAS6, GATA3, GDNF, GH2, GJD2, GMFG, GNAI2, GNAS, GNAT2, GNG13, GOLGA8N, GPR183, GPR4, GPR6, GRM2, GTF2A1L, HCFC2, HEMGN,
HES3, HEXD, HPX, HSD11B1, HSD17B13, HTR2B, HTR6, ICAM4, ID3, IL1R1, IL37, IL9R, ILDR1, ITGA10, ITGB3, JHY, KCNA6, KCNJ4, KCNK4, KCNRG, KCTD1, KLB, KLF1, KRT80, KSR1,
LAD1, LCA5L, LCT, LDB3, LHX6, LMO1, LMX1B, LONRF2, LORICRIN, LPAR5, LRATD1, LRRC15, LRRC26, LRRTM2, LTK, LY6G5C, MASP1, MDGA1, MEFV, MEIS1, MEP1B, MR1, MRPL43, MST1, MUC6,
MYOCOS, NACA2, NAP1L5, NCR1, NIBAN3, NLRC5, NOBOX, NOL3, NPIPB8, NPSR1, NR1I2, NUAK2, ODAD1, ONECUT1, OR10A4, OR2A14, OR2A25, OR56B1, OTOP2, OXCT2, PABPC4L, PAF1, PCDHA8, PCDHB13, PCDHGA8,
PCDHGC3, PDZD9, PGAM2, PHF13, PHF19, PHOX2A, PIGZ, PIK3C2G, PIN1, PLPP4, POLR2M, POTEF, POU2AF3, POU5F2, PPP2R1A, PRDM13, PROZ, PRRT1B, PRSS21, PSCA, PSMB2, PSMD14, RAB2B, RAI1, RANBP3L,
RASA4B, RAX2, RGL4, RIIAD1, RIN1, RPS13, RSPH10B2, SAP30, SCG2, SCN3A, SCNN1D, SCYL3, SEL1L2, SEPTIN14, SERPINA10, SERPINB7, SH2D7, SIX1, SKA3, SLC25A42, SLC26A7, SLC28A2, SLC2A2, SLC4A1AP, SLC5A12,
SMIM35, SPAM1, SPATA22, SPMIP11, SPTBN5, SSBP4, SSTR5, STAU1, SUPT16H, SUPT20HL2, SV2C, SYCP2, TAPBPL, TATDN1, TBC1D4, TENT5D, TERB1, TEX48, THTPA, TIGD1, TMC7, TMEM176B, TMEM233, TMEM39B, TMPO,
TNFSF13, TNIP3, TNK2, TNN, TNR, TNXB, TOGARAM1, TPH1, TTC22, TTC36, TUBA4B, TUBB4A, TUT1, TXLNB, TXNDC8, UCMA, UCP1, UNC93A, UPB1, UROC1, USP8, VPREB3, VPS9D1, WNT7A, XIRP2,
ZC3H6, ZFAND3, ZIC4, ZMAT3, ZNF222, ZNF536
